CPC007 A549 6H-BRD-A12083771-10.0
Homo sapiens, Enrichr library LINCS L1000 Chem Pert

Set type: genes differentially expressed after treatment with a drug or compound
Resource: https://clue.io/

Up-regulated or higher (46):
- CRYGC (crystallin gamma C)
- PPFIBP2 (PPFIB scaffold protein 2)
- CTBP2 (C-terminal binding protein 2)
- DDR2 (discoidin domain receptor tyrosine kinase 2)
- CRYGB (crystallin gamma B)
- DECR2 (2,4-dienoyl-CoA reductase 2)
- PGGT1B (protein geranylgeranyltransferase type I subunit beta)
- TNPO2 (transportin 2)
- DSG2 (desmoglein 2)
- JMJD7 (jumonji domain containing 7)
- IL6ST (interleukin 6 cytokine family signal transducer)
- CA4 (carbonic anhydrase 4)
- KCND3 (potassium voltage-gated channel subfamily D member 3)
- ITCH (itchy E3 ubiquitin protein ligase)
- RBFOX1 (RNA binding fox-1 homolog 1)
- CBFA2T2 (CBFA2/RUNX1 partner transcriptional co-repressor 2)
- PPIA (peptidylprolyl isomerase A)
- ASAP2 (ArfGAP with SH3 domain, ankyrin repeat and PH domain 2)
- POLB (DNA polymerase beta)
- MRPS2 (mitochondrial ribosomal protein S2)
- ZWINT (ZW10 interacting kinetochore protein)
- LHCGR (luteinizing hormone/choriogonadotropin receptor)
- MTERF3 (mitochondrial transcription termination factor 3)
- YJU2 (YJU2 splicing factor homolog)
- B9D2 (B9 domain containing 2)
- TMEM106C (transmembrane protein 106C)
- CD44 (CD44 molecule (IN blood group))
- ABCA6 (ATP binding cassette subfamily A member 6)
- CALM1 (calmodulin 1)
- BATF (basic leucine zipper ATF-like transcription factor)
- ASS1 (argininosuccinate synthase 1)
- GAR1 (GAR1 ribonucleoprotein)
- AOX1 (aldehyde oxidase 1)
- LAMA2 (laminin subunit alpha 2)
- CLCN7 (Cl-/H+ antiporter 7)
- GATA3 (GATA binding protein 3)
- EP400 (E1A binding protein p400)
- NMT1 (N-myristoyltransferase 1)
- SNX3 (sorting nexin 3)
- CACNB2 (calcium voltage-gated channel auxiliary subunit beta 2)
- ZXDB (zinc finger X-linked duplicated B)
- SMARCD2 (SWI/SNF related BAF chromatin remodeling complex subunit D2)
- H2BC8 (H2B clustered histone 8)
- ARHGAP25 (Rho GTPase activating protein 25)
- NOTCH1 (notch receptor 1)
- TRAM2 (translocation associated membrane protein 2)

Down-regulated or lower (22):
ABCB6, ALOX5AP, ANKRA2, ATP5MJ, BBX, BNC2, BRWD1, CACNA1I, CAPRIN1, CASKIN2, CCNC, CDK6, CNMD, DICER1, GTF2E2, HDHD5, KNL1, NRSN2, POU4F2, PPP2R5A, UBR7, UFM1
